Set: CRCGN016_MCF10A.TP53.M_24H:I15
Species: Homo sapiens
Database: Harmonizome dataset Carcinogenome Chemical Perturbation Carcinogenicity Signatures
Description: triphenyl phosphate 11.03 um perturbation at 24 h in MCF10A.TP53.M (Carcinogenome)
Set type: small molecule perturbation
Association: gene-small molecule perturbation associations by differential expression of gene following small molecule perturbation
Measurement: gene expression by L1000 assay

Increased expression (7):
RPL39L, ECD, CNRIP1, KIF5C, CETN3, RELB, ABCC5

Decreased expression (7):
RPIA CCDC86 TSPAN4 ACOT9 ATF5 CSRP1 KCNK1
